LJP006 HS578T 3H-AZD-5438-1.11
Homo sapiens, Enrichr library LINCS L1000 Chem Pert

Set type: genes differentially expressed after treatment with a drug or compound
Resource: https://clue.io/

Up-regulated or higher (56):
STOM CXCL14 MICAL2 ABCC4 FOLR1 AGL ALDH1A3 COL6A3 COMP CD36 LMO3 MEIS1 SMARCD3 EDNRA AREG BHLHE40 FBLN1 CPVL ANOS1 SERPINF1 ITM2A EFNB2 C7 SLC25A14 MLF1
PRKCB SLC4A4 LGALS3BP LYZ APOD FABP4 FOXF1 PPARG HMGA2 LPAR1 TCIM CFD GPM6A ACKR3 LPL G0S2 CDH11 THBS1 CFB CILP TIMP3 SERPINE2 CETN2 ABCC3 SPP1
PCSK6 MN1 GUCY1B1 INHBA GPX3 RBP1

Down-regulated or lower (50):
MME PDGFA PIP GPM6B KRT6B BTG1 LYPD3 CXADR CCNF SGK1 AXIN1 C2CD5 RCAN1 BCL6 CDCA4 KRT5 CHIC2 HOXA5 TGFBR3 MAT2A S100A7 HERPUD1 DENND1B CBR3 JUN
RAP2B DNAJB1 HMOX1 GATA3 JMJD6 KEAP1 SLC38A2 IER3 CADM1 CCNG2 SMAGP SLC6A14 KRT15 KRT14 WEE1 USP6NL GABRP CFLAR KRT23 IL33R LMO2 VAPA LY6D EIF5 TGIF1
